MAPK14 knockdown 96h HEPG2
Homo sapiens, Enrichr library L1000 Kinase and GPCR Perturbations

Set type: genes differentially expressed after knockdown, knockout, mutation or overexpression of the named gene
Resource: https://clue.io/

Up-regulated or higher (300):
ABCC5, ABCC9, ACADL, ACR, ACTR8, ADAMTSL2, ADCY1, ADCY9, ADD2, AGFG2, ALKBH4, ALLC, ANKMY1, ANKRD26, ANKZF1, API5, AQP6, ARHGEF12, ARHGEF15, ARMC9, ARSD, ASMTL-AS1, ASTE1, ATG13, ATP2B3,
ATRX, AVP, B3GALT5, B9D2, BAZ1B, BBS9, BLTP3B, BMP10, BTN1A1, BTN2A1, BTN2A2, BTN2A3P, C1orf35, CACNA1B, CADM4, CCDC134, CCDC28A, CCDC33, CCDC57, CD3G, CD6, CDH7, CDK2, CDK20, CDK8,
CDKN2A-AS1, CEP104, CEP41, CES1P1, CFAP410, CFAP44, CHRND, CLEC16A, CMA1, CNNM2, COL14A1, CPT2, CRY2, CSPP1, CUL1, DAB1, DCAF13, DCLRE1B, DDO, DHRS12, DHX16, DLEC1, DMWD, DTNB, EDRF1,
EEF1G, EFR3B, EIF4A2, ENOX2, EPM2A, ERCC4, ERMAP, ETV1, ETV2, ETV7, EXO5, FAIM2, FAM186A, FAM193A, FER1L4, FKBPL, FLJ13224, FOXB1, FOXH1, FOXL1, FSCN2, GABRB2, GBX1, GCM1, GFOD1,
GJA5, GJD2, GOLGA1, GOLGA2P5, GPATCH4, GPATCH8, GPR31, GPR39, GYPE, H1-6, H2AC11, H2AC15, H2BC21, H2BC3, H3C6, H3C8, H4C4, H4C8, HBP1, HCCS, HERC2P3, HOXC13, HSD3B1, HSF4, HTR1A,
HTR1D, HTR3B, HYDIN, IGFALS, IGHG1, IKZF1, IL23A, INHA, INPP4A, IQCE, IQCK, IQSEC3, IRS4, JAK3, KBTBD4, KIR2DS1, KISS1, KLHL29, LAMA1, LBX1, LFNG, LINC01587, LINC02249, LINC03124, LOC100129648,
LOC145678, LOC92249, LPAL2, LUZP2, LY9, LYN, MAK, MAP2K5, MAP3K9, MAST1, MATK, MBD4, MED31, MID1, MIPEP, MLH3, MMP26, MOK, MOS, MRPL16, MRPL41, MSX2, MYEF2, MYF5, MYOG,
MYRIP, NCAM2, NCR1, NDST1, NEU2, NLGN3, NPBWR2, OBP2A, OR2F1, OR7C1, OSBP2, OTOF, P2RX2, PACRG, PAIP2B, PCDHGA8, PDE10A, PFKFB1, PFKFB2, PHF24, PHLPP2, PIK3CD, PIK3R4, PKD2L2, PKLR,
PLCL2, POMT1, POU2F1, PPP2R5C, PPT2, PRKCH, PRKN, PVT1, RABEP2, RANBP10, RANBP17, RAX, RBM12B-AS1, RFC1, RGS2, RIMS2, RNF122, RPL37, RPL6, RPL7A, RRS1, RWDD3, SAA3P, SACK1E, SAP130,
SCN10A, SDK2, SEC14L4, SFRP5, SGCB, SIRT4, SIX5, SLC1A4, SLC25A14, SLC30A4, SLC7A4, SMIM14, SPEF1, SPSB3, SRPK2, SRY, ST7, STXBP5L, SUPT7L, SURF1, SYF2, SYTL2, TACR1, TAOK2, TAX1BP1,
TBX2, TCP10L3, TMEM144, TMEM74B, TRD, TRGV5, TRIM52, TRIM62, TRPC3, TRPM8, TSHZ2, TTC1, TTC12, TTC9, TXNRD3, UBC, UBR2, UGT2B15, UTY, VAV3, VENTX, VPS39, VPS50, VPS53, VWA7,
WHR1, WIPI2, XCR1, YIPF1, ZFP2, ZFY, ZNF136, ZNF142, ZNF180, ZNF224, ZNF227, ZNF268, ZNF277, ZNF3, ZNF324, ZNF37BP, ZNF45, ZNF473, ZNF484, ZNF614, ZNF639, ZNF79, ZSCAN32, ZSWIM1, ZZEF1

Down-regulated or lower (300):
ACRV1, ACVR1B, ADAM18, ADAMTS20, AFF2, ANP32A, ANP32A-IT1, AOC2, ARC, ARK2N, ARR3, ATF7IP, ATOSB, ATP6V1G2, ATP8B2, AZU1, BCL9, BET1L, BOP1, BPESC1, BRDT, BTBD7, BTNL2, CAD, CAMKK2,
CASR, CBARP, CBL, CCDC82, CD33, CDKL5, CDY1, CHD9, CHRNA10, CHRNB3, CLOCK, CMKLR1, CNTN6, COPE, COX10, CR1, CRISP1, CRYGC, CYLC1, CYLC2, CYP2A7P1, CYP2U1, DDX28, DEFB126, DESI1,
DIAPH2-AS1, DLGAP4, DMC1, DPF3, DUT, EDDM3A, EMILIN2, ENTPD2, ENTREP3, EPN2, EPPIN, EPS15L1, ERLIN1, ETFB, EXD3, EXOSC2, EYA3, F2RL2, FAM66D, FAM86C1P, FANCA, FARSA, FBXO40, FCAR, FEV,
FEZ2, FGF23, FGR, FOLR3, FOXE3, FOXN2, FOXRED2, FPR1, FPR2, FSHR, GABRG3, GALR1, GART, GDNF, GFER, GFM1, GGA1, GGA3, GPX5, GRIK2, GRIK5, GRTP1, GSK3A, GUCA1B, HFE,
HIF1A, HK2, HNRNPA3P1, HOXC5, ID2B, IFNA6, IFT54, IGHA1, IGHV5-78, IKBKE, IL33R, IMPG2, INVS, ITPK1, ITPKC, KCNA4, KCNJ14, KDM4D, KIF25-AS1, KLF8, KRT33A, KRT33B, KRT38, LDHAL6B, LILRA2,
LILRA6, LILRB3, LINC00588, LINC00837, LMX1B, LOC100130331, LOC100507630, LOC57399, LRTM1, LUC7L2, MAGEB3, MAGEB4, MAP4, MAP7D3, MAPK11, MAPK13, MAS1, MBL1P, MCM3AP, MCMBP, MDFI, MELTF, MEPE, MINK1, MKRN3,
MKRN7P, MLNR, MMP20, MMP27, MRTFA, MT4, MTCL2, MTMR8, MXD1, MYCNOS, MYH13, MYT1L, NAA80, NAB2, NACA2, NCLN, NDUFAF5, NDUFS4, NKX6-1, NME6, NOCT, NOL12, NOX3, NPAS1, NTSR1,
OCLM, OR12D2, OR1A1, OR2B2, OR2H2, OR7C2, OSM, OTUD7B, P2RX3, P3H3, PADI4, PBOV1, PCDHGA9, PDE6H, PDLIM7, PEMT, PES1, PEX26, PFN1, PIGO, PIK3C3, PILRA, PKD2L1, PLEKHM1, PLIN2,
PLSCR2, POLDIP3, POLL, POLR1G, POP1, PPP4R2, PRORP, PSPN, PYGB, QTGAL, RAB3D, RAC3, RAD21L1, RAD51D, RARB, RASSF8, RBFA, RBM12, REM1, REX1BD, RGSL1, RIPOR1, RNASE2, ROS1, RPL21,
RPS23, RRP7A, RUFY3, SAP30, SCGB1D2, SCN8A, SCN9A, SCNN1G, SEMA4F, SENP3, SERPINB10, SGTA, SHC1, SIGLEC7, SIRPB1, SLC11A1, SLC24A1, SLC25A11, SLC5A4, SLC5A7, SMG6, SMIM2, SNTG2, SNX29, SNX29P2,
SOX12, SPACA1, SPATA31C2, SRC, SSTR5, ST7L, STAT6, STRADA, STRN, SZRD1, TARS2, TAS2R4, TBCB, TBL2, TCN2, TEDAR, TGFBR1, THTPA, TLX1, TMEM208, TNP1, TOP3A, TPSG1, TRAPPC9, TRIM46,
TRIO, TXNRD2, ULK2, USP29, USP5, VARS1, VN1R1, WDR4, WDR62, WDR76, WFDC8, WNT16, WNT6, WNT8B, WRNIP1, XIAP, XYLB, YAP1, YME1L1, ZBTB7B, ZCCHC4, ZFP37, ZFP64, ZNF771, ZNF821
